Organism: Mus musculus
Source: Enrichr library RNAseq Automatic GEO Signatures Mouse
Set type: genes differentially expressed between conditions of a GEO RNA-seq study

Up-regulated or higher (250):
Limd1, Lrch1, Skil, Igsf6, Ighv1-42, Tlr4, Cdhr18, Tnfrsf26, Ighv1-54, Entpd1, Col4a1, Igkv3-4, Slc8b1, Ighv3-3, Fam20a, Tlr6, Nfkb1, Ighv1-77, Prkd3, Eps8l2, Taf4b, Tgif1, Acsm1, Resf1, Rabgef1,
Fnip2, Rab7, Dgat2, Irf2, Ccl9, Ext1, Rab32, Ehf, Ighv1-76, Tiparp, Tmem125, Jdp2, Sod3, Sgms2, Ephb3, Ecscr, Adam17, Rest, Ighv8-8, Ighv1-82, Ccdc181, Tgfbr2, Bpifa2, Iqgap1, Rap1b,
Pgm1, Dusp16, Cxcl13, Abcb11, Cap2, Ighv2-5, Bpifa6, Sema4d, Fas, Lratd1, Abtb2, Mecom, Abtb3, Nme9, Sptlc2, Ighv14-1, Sh3bp5, Gna13, Sntn, Impdh2, Etv6, Ednrb, Stat6, Kif18b, Ccdc190,
Prep, Ighv1-33, Elmo1, Fam110c, Cldn22, Nuak2, Jpt2, Igkv4-73, Pla2g4a, Klf6, Antxr2, Ighv6-3, Sntb2, Rnd1, Jak2, Nup62cl, Gm20796, Dusp1, Ighv1-5, Irf9, Ninj1, Map2k3, Prr15l, Pik3ap1, Btla,
Ezr, Gjb2, Abca1, Ptprj, Rasip1, Gclc, Prr18, Plet1, Perp, Rab20, Ugt1a6b, Gla, Vav3, Trim25, Tpx2, Slco2b1, Ighv1-64, Ripk1, Sulf2, BC048546, Bmf, Gpr176, Igkv12-40, Mal2, Cyfip1,
Man1a, Rubcnl, Rab8b, Cpne8, S1pr1, Ighv1-72, Ighv1-59, Zeb2, Smoc2, Zfp52, Slc52a3, Tspan4, Ighv14-2, Ttc29, Ppp1r1b, Gk, Knstrn, Pde4b, 4930523C07Rik, Il1rap, BC030500, Ehd2, Arl4c, Rab11fip1, Tmco4,
Cflar, Net1, Lcp2, Sh2b2, Ighv1-53, Slc1a5, Tmod3, Ptpn12, Kcnj16, Rnf125, Hvcn1, Ace, Gpr35, RP24-560O24.2, Cnr2, Rel, Cldn1, Osmr, Ttc39c, Fgd3, Eps8, Vmp1, Gramd2a, Gm28438, Mthfd1l,
Spns2, Gng12, Crispld2, Snap23, Fzd1, Lpar3, Bcat1, Ighv1-7, Sult1b1, Erg, Frmpd2, Masp1, Baz1a, Bmx, Snx10, Sidt1, Ighv8-12, Col4a2, Ighv1-26, Misp, Timp1, Tspan1, Cdh5, Izumo1r, Bcl2l11,
Fetub, Ighv14-3, Cfi, Pdgfra, Amigo2, Cdhr3, Fam47e, Galnt12, Dse, Aff1, Kctd12, Slc7a11, S1pr3, Ets2, Scara5, Wsb1, Cdca8, Ell2, Kcnn4, Pnpo, Chp1, Tirap, Lmna, Nab1, Clec2d,
Ube2c, Igf2r, Cdk5r1, Pnrc1, Ighv1-58, Kif23, Tbc1d2b, Mapkapk2, Gm15433, Ighv1-50, Inhbb, Cfh, Rdh10, Tes, N4bp1, Arg2, Ubxn10, Ttc39a, Ighv2-9-1, Myo1b, Tasl2, Muc5b, Tspan9, B3galt2, Thbs1

Down-regulated or lower (250):
Adamdec1, Tmem74b, Ap3m2, Catsper2, Cnksr3, Lrrc27, Slc25a27, Or1l4b, Lpcat1, Slc39a3, Megf8, Tbc1d9, Ephx1, Id4, Or52e3, Pbx4, Ppp1r2-ps6, Arhgap21, Or5h17, Or8b54, Or52n5, Fam193b, Or4f52, Rnf220, Gpr135,
Atp9a, Prrt3, Aatk, Snca, Ppargc1a, Or51d1, Pnma8b, Or4f15, Or51ai2, Hfe, Nptxr, Ppp2r5b, Dlg4, Flywch1, Celsr3, Btbd8, Or2y7, Xrcc6, Spring1, Klc3, Zswim1, Csrnp2, Or2ag20, Slc43a2, mt-Nd3,
Ints1, Or4k36, Tmem181a, Cybrd1, Gm29666, Inpp5k, Gm20878, Or4k15, Cfap69, Slc25a35, Or1e36-ps1, Kidins220, Or13p8, Ccdc92b, Map3k12, Or52b3, Neurl4, Rassf4, Mapk8ip3, Rtkn, Or4c58, Spire2, Dennd1a, Hnf1b, Perm1,
Herc1, Gm4222, Dnmt3a, Trim3, Or51b6, Pxdn, Or5p64, Gpr152, Or4k37, Ank1, Agpat3, Paqr6, Rnf157, Zfp764l1, Cdh23, Or2t47, Ca10, Phyhip, Or52ab7, Scamp5, Fbxl9, Nqo1, Endod1, Akap12, Acp2,
Or5j1, Ptprr, Dusp8, Rlbp1, Pyurf, Dcst1, Nipsnap1, Lias, Kifbp, Or6n2, Stxbp1, Stx3, Enoph1, Cacna1h, Mmp16, Or2t6, Otoa, Ovgp1, Cnr1, Or6s1, Fxyd2, Sox12, Phospho1, Miga2, Pi4ka,
Calb1, Mapkbp1, Usp20, Or14a257, Pcnx2, Cry2, Or8u8, Lgi4, 1500011B03Rik, Ttll11, Gm16042, Atp10d, Mical3, Or4c122, Or1e1, Zfp512b, Or4c115, Lman2l, Or5g9, Pgap6, Iqck, Slc25a33, Smg5, Or5w14, Or51a8,
Slc22a23, Tas1r1, Tuba1a, Pard6b, Ttll2, Zfand2a, Or51ah3, Arhgap44, Map3k10, Or4k15c, Stx1b, Or11h4b, Lrrn1, Gpr156, P4htm, Atp6v0e2, Creg1, Or1j18, Stk11ip, Spats2, Or52ab4, Prpf4, Dnaaf8, Emc8, Prrg3,
Csdc2, Trim39, Dennd6b, Ttc38, Ipo13, Or8a1b, Ifnlr1, Or5m3, Septin8, Or4p21, Kazn, Prnp, Lrsam1, Frmd5, Pcdh1, Tmem200c, Pou6f1, Or52h2, Or52s19, Prdm15, Adra2c, Or10aa1, Lrrc61, B3gat1, Mycbp2,
Or51i1, Acss2, Abca3, Or52b1, Bace1, Clasrp, Rab11fip5, Cbx4, Cst6, Or4a71, Or56a3b, Ca2, 9330151L19Rik, Eml6, Ppip5k1, Tmem181b-ps, Dbndd1, Or3a1d, Ube2o, Bcl2l2, Acot12, Ninl, Actr1b, Vwa3b, Or2a12,
Or51g1, Rtl6, Or52e15, Or4d10b, Or9q1, Tom1l2, Cartpt, Susd4, Or2w4, Or6k4, Tpd52l2, Or52h9, Abca7, Armcx1, Ttl, Cbx8, Rapgef2, Zbtb7b, Or52d3, Or1i2, Or5m8, Mypop, Dnajc27, Or10ad1, Or52n3

Set: Nc Mir-200Ba Kd Moe GSE134554 1
Study: GSE134554
